Organism: Rattus norvegicus
Source: Enrichr library DrugMatrix
Set type: genes differentially expressed in rat or human cells and tissues after a compound
Resource: https://ntp.niehs.nih.gov/drugmatrix/

Up-regulated or higher (283):
Abhd17c, Acaa2, Acta1, Acta2, Adm, Agt, Akr1a1, Akr1c14, Alb, Ang, Ankrd13c, Anxa5, Aopep, Ap1ar, Ap3m1, Araf, Arl8b, Armc10, Atp5f1c, Atp5f1d, Atp5mc1, Atp5mc2, Atp5pb, Atp5po, Atp6ap2,
Atp6v0b, Atp6v1a, Atp6v1h, Azgp1, Bach1, Bex3, Bri3, Bsg, Bzw1, C1qbp, Ca3, Calm2, Canx, Casp4, Cav1, Ccn2, Ccng1, Cd63, Cdc50a, Cdh1, Ciapin1, Clic4, Clta, Cltc, Clu,
Cnn1, Cnn2, Cnn3, Coa5, Cog2, Col4a5, Comt, Copg1, Cops9, Cox5a, Cr1l, Cryab, Csrp1, Ctsd, Ctsl, Cuta, Cyp4f6, Ddx39a, Ddx50, Degs1, Dio3, Dnajc3, Dot1l, Dpp4, Dsp,
Dstn, Dusp2, Echdc2, Eef1g, Eif2s1, Eif2s2, Eif4a1, Eif4e2, Eif5, Epcam, Ephx1, Esam, Etf1, Fam111a, Fam120a, Fermt2, Fhl2, Fkbp1a, Flna, Fnbp4, Gbe1, Gc, Gdi2, Glmp, Glod5,
Gnb1, Gpm6a, Gpnmb, Gpx2, Grn, Gspt1, Gsr, Gsta2, Gstm1, Hadhb, Herc4, Hhex, Hmga2, Hmox1, Hnrnpa1, Hprt1, Hsd17b12, Hsd17b6, Hspb8, Ibsp, Itgb1, Itih3, Itm2c, Jun, Kank1,
Kcna2, Khk, Pnp, Kpna3, Lamtor1, Laptm4b, Lars1, Lgals3, LOC100125365, LOC120101643, Mag, Manf, Map2k1, Mapk6, Marcksl1, Mfn1, Mrpl28, Mtmr11, Myadm, Myh9, Ndel1, Ndrg1, Ndufb8, Nherf1, Nptxr,
Nr0b2, Nsun2, Odc1, Orm1, Oser1, Oxsr1, P4ha2, P4hb, Pabir1, Papss2, Pdia4, Pdk1, Pecr, Perp, Pgam1, Pgap6, Pgk1, Pias1, Pigu, Pitpnb, Pkp2, Plec, Plekhb2, Plin3, Pls3,
Pmvk, Popdc2, Ppm1a, Ppp2cb, Ppp2r1b, Prcp, Prdx2, Psma1, Psma6, Psmb2, Psmb4, Psmc1, Psmd2, Psme3, Pts, Pttg1ip, Puf60, Rab11b, Rbpms, Rbpms2, Reep6, Retsat, Rexo2, Rexo4, RGD1561181,
RGD1565157, Rhog, Rpl10, Rpl10a, Rpl12, Rpl29, Rpl32, Rpl6, Rps10, Rps11, Rps3a, Rps5, Rps7-ps20, Rpsa, Rraga, Rrp7a, S100a10, Sars1, Scp2, Scrn2, Sdhb, Sec11a, Sec22b, Septin2, Serpina10,
Serpina3m, Sft2d2, Sgta, Sh3bgr, Shmt2, Skap2, Skic8, Slc19a1, Slc25a3, Slc2a1, Slc3a2, Slpi, Smad5, Sms, Snapin, Sncg, Spcs3, Sqor, Ssr2, Stk10, Tacr1, Tagln, Tars1, Tceal9, Tes,
Tfg, Tgm2, Timm8a1, Tm4sf4, Tmbim6, Tmed10, Tmed2, Tmem175, Tmem222, Tmem43, Tnfrsf12a, Tns1, Tpm4, Trak2, Trim28, Trir, Trnt1, Trpc4ap, Tsc22d1, Ttc1, Tuba1b, Uap1l1, UGT1A6, Use1, Vdac2,
Vkorc1, Vps29, Vps51, Wdr1, Wdr36, Ypel3, Ywhag, Zfp36l1

Down-regulated or lower (317):
Abcb11, Acadm, Acadvl, Actr10, Adam15, Adtrp, Akr7a3, Akt1, Alcam, Ammecr1l, Apcs, Apoa1, Apoa2, Apoc1, Apoe, Arhgef7, Arl6, Arl6ip5, Arpin, Asgr1, Atg12, Atp2b1, Atp5f1a, Atp5mc3, Babam2,
Bcap31, Bkgd, Brox, Btf3, Bud31, C3, C4bpb, C9, Calm3, Cavin3, Cbx5, Ccdc86, Ccl2, Ccnt2, Ccz1, Cd2ap, Cd302, Cdc42, Cdh17, Cdk11bl1, Cebpd, Cept1, Cfl1, Chchd3, Chmp5,
Churc1, Cib1, Ckap5, Clcc1, Cops2, Cops4, Copz1, Cp, Cpb2, Cpd, Cpne3, Csde1, Cstb, Ctnnal1, Cul3, Cxcl11, Cxcl9, Cxxc5, Cyb5a, Cycs, Cyp2c22, Cyp2c6, Cyp3a18, Dalrd3, Dcakd,
Ddi2, Ddx24, Ddx6, Dis3l, Dnajc15, Dnpep, Dph3, Dram2, Dus1l, Dusp3, Eef1b2, Eif3h, Esd, F10, Fabp7, Fam32a, Fcf1, Fndc3b, Fth1, G0s2, Gabarap, Gadd45a, Gars1, Gda, Glul,
Gnpnat1, Grhpr, Gsta3, Gstt3, Guk1, Hacd2, Hadh, Hao2, Havcr1, Hikeshi, Hmg20b, Hmgn1, Hmgn3, Hnrnpm, Hrg, Hspa5, Hspa8, Hspe1, Ipo7, Itih4, Kcnj8, Kgd4, Klf6, Lamtor2, Lamtor4,
Lcn2, Ldha, Ldhal1, Ldhd, Lhpp, Lman1, LOC685548, Lsr, Ltap1, Lurap1l, Macroh2a1, Magt1, Map3k12, Mbd3, Med25, Mfge8, Mfn2, Mgmt, Mgst1, Micos10, Mif, Minpp1, Mpc1, Mpnd, Mrpl17,
Mrpl18, Mrps12, Mrps24, Mrps25, Mrps33, Mrps7, Mtarc2, Mtdh, Mterf4, Mtx2, Mxd4, Nap1l4, Naxd, Ndufa3, Ndufa5, Ndufb5, Ndufb7, Nedd8, Nfe2l2, Nipsnap3a, Nlgn2, Nme2, Npm1, Nrep, Nsa2,
Nudt21, Ola1, Osbpl9, Osgin1, Ostf1, Pacc1, Pah, Palm2akap2, Park7, Pcbp1, Pdcd6ip, Pdia3, Pfdn1, Phb2, Pigr, Plbd2, Plpp2, Pnrc1, Pnrc2, Poglut1, Pon1, Pon2, Ppfibp1, Ppp1cb, Ppp3ca,
Prdx1, Proc, Prr13, Psma4, Psma5, Psmb10, Psmb3, Psmb9, Psmc2, Psme1, Psme2, Ptgr1, Ptpn21, Ptprj, Rab17, Rab5if, Rad23b, Rarres2, Rbbp7, Rbis, Rbm10, Rbm39, Rbm8a, Rbp1, Rcl1,
RGD1563521, RGD1564906, Rhoc, Rida, Rnls, Rpl23, Rpl39, Rps19, Rps20, Rps6, Rps8, Rsl1d1, S100a13, S100a16, Sar1b, Sc5d, Sdhd, Selenbp1, Selenof, Selenoh, Selenop, Serbp1, Serpina3c, Serpina3n, Serpinb9,
Sert1, Shfl, Slc38a4, Slc4a4, Smpd1, Snrnp27, Snrpel1, Snw1, Snx3, Sod2, Sorbs2, Sox4, Spp2, Srm, Srrm2, Srsf11, St3gal6, Stap2, Stard10, Stt3b, Sub1, Sult1a1, Swi5, Tagln2, Taldo1,
Tbca, Tcea3, Tcp1, Timm10, Timm13, Tmed9, Tmem183a, Tmem205, Tmem256, Tmod3, Tprg1l, Tpt1, Tram1, Trappc13, Tsku, Tubb4b, Txn1, Txndc15, Uba2, Ube2e2, Ube2g2, Ube2l6, Ubl3, Ubqln1, Ugdh,
Ugp2, Usp18, Vdac3, Vegfa, Vmp1, Vps72, Vps9d1, Vtn, Wdr13, Wdr83os, Wfdc2, Wsb2, Xpo7, Yrdc, Ywhah, Zfand6, Zfx

Gene list: Paroxetine-30 uM in DMSO-Rat-Primary rat hepatocytes-1d
